AZD2858_CHP-212
Homo sapiens, Harmonizome dataset Tahoe Therapeutics Tahoe 100M Perturbation Atlas

AZD2858 perturbation in CHP-212 cell line (Tahoe Therapeutics)

Set type: drug perturbation
Association: gene-drug perturbation associations by differential expression of gene following drug perturbation
Measurement: gene expression by RNA-seq

Increased expression (100):
VCL AKAP12 FMN1 HSP90AB1 EXT1 ZSWIM6 TPM4 HSP90B1 LSAMP NRG1 TIMP3 EGR1 IGFBP3 LIMA1 SP100 THSD4 MYH9 HILPDA NALF1 SLITRK6 NPAS2 CRH RPL31 LDHA SLIT2
PDLIM5 TPM1 ADAMTS1 MYO1E CPED1 MCL1 RPL27 FNDC3A GREM2 FERMT2 INTS6 RPS12 HSP90AA1 NACA ARIH1 NREP ARID5B NDRG1 RPL23 DNAJA1 HOMER1 PALLD SEPTIN9 CRABP2 STK38L
RPL37 COL4A5 CEMIP ERRFI1 PSD3 CADM2 RPL7 RASSF8 RPS3 IER3 FXR1 PCBP3 RPS6 RPL35A CAMK1D PRKAR1A FAM107B B3GALT1 SMURF2 PTPRM NFE2L1 PDE3A RPS25 PLEC FN1
SEC24D DNAJB1 HNRNPU RPL7A GLCCI1 IFI6 ASPH RACK1 RGS5 HIP1 KDM2B TSC22D2 RPL34 GPC5 COL4A2 CALD1 ITPR2 IRF2BP2 NFKB1 SYNPO2 RPL36A SOX9 HSPA8 PPP1R15A GOLGA2

Decreased expression (100):
- DDX1 (DEAD-box helicase 1)
- IGF2 (insulin like growth factor 2)
- GAPDH (glyceraldehyde-3-phosphate dehydrogenase)
- COL1A1 (collagen type I alpha 1 chain)
- MEIS2 (Meis homeobox 2)
- LPIN1 (lipin 1)
- DSCAM (DS cell adhesion molecule)
- NAMPT (nicotinamide phosphoribosyltransferase)
- ZMYM2 (zinc finger MYM-type containing 2)
- HIF1A (hypoxia inducible factor 1 subunit alpha)
- PABPC1 (poly(A) binding protein cytoplasmic 1)
- MAP1B (microtubule associated protein 1B)
- GATA3 (GATA binding protein 3)
- AOPEP (aminopeptidase O (putative))
- BIRC6 (baculoviral IAP repeat containing 6)
- FNBP1 (formin binding protein 1)
- ZNF292 (zinc finger protein 292)
- FBXL20 (F-box and leucine rich repeat protein 20)
- GULP1 (GULP PTB domain containing engulfment adaptor 1)
- GLI3 (GLI family zinc finger 3)
- FOXO3 (forkhead box O3)
- NRP1 (neuropilin 1)
- PCBP2 (poly(rC) binding protein 2)
- MBD5 (methyl-CpG binding domain protein 5)
- PTMA (prothymosin alpha)
- ZFC3H1 (zinc finger C3H1-type containing)
- JMJD1C (jumonji domain containing 1C)
- RBM20 (RNA binding motif protein 20)
- PRRC2C (proline rich coiled-coil 2C)
- HAS2 (hyaluronan synthase 2)
- EIF3A (eukaryotic translation initiation factor 3 subunit A)
- UBC (ubiquitin C)
- TMSB10 (thymosin beta 10)
- CLTC (clathrin heavy chain)
- GLG1 (golgi glycoprotein 1)
- ZFAND3 (zinc finger AN1-type containing 3)
- MYO6 (myosin VI)
- NPEPPS (aminopeptidase puromycin sensitive)
- SPAG9 (sperm associated antigen 9)
- POTEF (POTE ankyrin domain family member F)
- PAN3 (poly(A) specific ribonuclease subunit PAN3)
- POLR2A (RNA polymerase II subunit A)
- P4HB (prolyl 4-hydroxylase subunit beta)
- PELI1 (pellino E3 ubiquitin protein ligase 1)
- GOLGA4 (golgin A4)
- HAND2 (heart and neural crest derivatives expressed 2)
- NBAS (NBAS subunit of NRZ tethering complex)
- MLLT10 (MLLT10 histone lysine methyltransferase DOT1L cofactor)
- CTNNB1 (catenin beta 1)
- PPP3R1 (protein phosphatase 3 regulatory subunit B, alpha)
- RBM25 (RNA binding motif protein 25)
- RBM39 (RNA binding motif protein 39)
- AHNAK (AHNAK nucleoprotein)
- PKM (pyruvate kinase M1/2)
- SBF2 (SET binding factor 2)
- SETD5 (SET domain containing 5)
- MYCN (MYCN proto-oncogene, bHLH transcription factor)
- DDX17 (DEAD-box helicase 17)
- LUC7L3 (LUC7 like 3 pre-mRNA splicing factor)
- HELZ (helicase with zinc finger)
- MATR3 (matrin 3)
- RPS27A (ribosomal protein S27a)
- CENPF (centromere protein F)
- CDH10 (cadherin 10)
- KCTD3 (potassium channel tetramerization domain containing 3)
- RPS15 (ribosomal protein S15)
- PHOX2B (paired like homeobox 2B)
- SRPK2 (SRSF protein kinase 2)
- OGA (O-GlcNAcase)
- TTC17 (tetratricopeptide repeat domain 17)
- ADAR (adenosine deaminase RNA specific)
- PRKRIP1 (PRKR interacting protein 1)
- KMT2C (lysine methyltransferase 2C)
- RUNX1 (RUNX family transcription factor 1)
- SMARCC1 (SWI/SNF related BAF chromatin remodeling complex subunit C1)
- CDK19 (cyclin dependent kinase 19)
- MED13L (mediator complex subunit 13L)
- HMGB2 (high mobility group box 2)
- ZC3H15 (zinc finger CCCH-type containing 15)
- PTPRD (protein tyrosine phosphatase receptor type D)
- DISP1 (dispatched RND transporter family member 1)
- CEP95 (centrosomal protein 95)
- KLHL24 (kelch like family member 24)
- NME2 (NME/NM23 nucleoside diphosphate kinase 2)
- TNRC6A (trinucleotide repeat containing adaptor 6A)
- ARB2A (ARB2 cotranscriptional regulator A)
- PDE4D (phosphodiesterase 4D)
- LCOR (ligand dependent nuclear receptor corepressor)
- CD36 (CD36 molecule (CD36 blood group))
- MAP3K1 (mitogen-activated protein kinase kinase kinase 1)
- BBX (BBX high mobility group box domain containing)
- PCCA (propionyl-CoA carboxylase subunit alpha)
- TOP2A (DNA topoisomerase II alpha)
- CDC27 (cell division cycle 27)
- LAMC1 (laminin subunit gamma 1)
- TNRC6B (trinucleotide repeat containing adaptor 6B)
- UTY (ubiquitously transcribed tetratricopeptide repeat containing, Y-linked)
- CCNG2 (cyclin G2)
- MGAT5 (alpha-1,6-mannosylglycoprotein 6-beta-N-acetylglucosaminyltransferase)
- WDR45B (WD repeat domain 45B)
